Gene set: Casp8 C362A Ki Mlkl GSE125625 2
Species: Mus musculus
Database: Enrichr library RNAseq Automatic GEO Signatures Mouse
Study: GSE125625
Set type: genes differentially expressed between conditions of a GEO RNA-seq study

Up-regulated or higher (249):
Lynx1, Ms4a15, Gm45140, Plch2, Siglech, Cbx8, GM42641, Dnd1, Pla2g2f, Cldn4, Clcf1, Rpl17-ps4, Epha10, Sstr3, H4c8, Cd247, Gck, Ghrhr, Arhgef19, Sertad3, Fxyd3, Efna1, Trim45, Trmt2a, Ddit4,
Zfp865, Fus, Trpm2, Arhgap27, Selenom, Nanp, Gm5424, Mrm1, Tektip1, Yif1b, Gm6485, Cbx7, Ccng2, Hoxa3, Klk1, Rpl27, Ern2, Igflr1, Klf4, Gm21988, Scrib, Ccl27a, Zbtb45, Rhbdl1, Endov,
Cwf19l1, Cracr2b, R3hdm4, Npff, Fut2, Gadd45b, Zswim9, Erdr1x, Cdkn2a, 1700008O03Rik, Mks1, Gm20422, Ankrd23, Capn8, Tceal7, Rpp21, Bnipl, GM20678, Pex5l, Ecel1, Ccl28, M1ap, Slc20a1, Elapor1, Asb16,
Hilpda, Gmeb2, Gm20768, Gm15784, Ntmt1, Cldn23, Ffar2, Gm13935, D130007C19Rik, Crybb1, Slc29a1, Pou2af3, Gm12350, Ncmap, Bnip5, Armcx6, Gm7332, Nr4a1, Ctu2, Gm17324, BC021767, Gm14176, Pkdrej, Wnt2, Septin1,
St6galnac6, Large2, Stac3, AC245272.1, Spaca4, Rps19-ps4, Hepacam2, Cd163, Lcmt2, Zfp688, Baiap2, Necab3, Cfap47, Zfp1010, Safb2, Btg2, Slc45a3, Bcl6, Fam174b, Tmprss11b, Xntrpc, Pnoc, Pcgf1, 1700030C10Rik, Arhgef39,
Trp53i11, Trmu, Gm7862, Zcchc7, Il20rb, H2ac11, Tigd5, Npepl1, Reep4, Gm43471, Rps2-ps13, Upk1a, Sh3bp2, Rpl27rt, Dguok, Cfap410, Slc25a35, Gdpd3, Enkd1, Bcl2l14, Clk3, Snrnp70, Gcg, Ly6g5b, Gm14336,
Frs3, Gpr137, Sirpb1b, Timm23, Qrfp, H2bc12, Etfbkmt, Ccl24, Fgf14, Ccdc28b, Galnt12, Bcl2l12, Casp8, Ntn5, Inafm1, Inava, Zfp219, Josd2, Cd3d, G430095P16Rik, Itgb1bp2, Gcnt3, Tab1, Sars2, Ccdc9,
Mroh2a, Junb, Ifnlr1, Rnf112, Zscan2, Tmt1a3, Cchcr1, Celf3, Ip6k2, Cbln1, A4gnt, Zfp97, Capn11, Gm9887, Hnrnph3, Gkn3, Lrrn2, Gm20589, Churc1, Ntf5, B3gnt7, 4833420G17Rik, Gm4217, Creb3l4, Ankrd37,
Upk3bl, Gpr108, Lpcat4, Acrbp, Gimap1, Zfp750, Tspan1, Calhm6, Atoh1, Gm14914, Rita1, Mthfs, Pwwp3a, Pwwp4b, Ubald1, Npas4, Pabpn1, AC149090.1, Dazap1, Il17re, Mrnip, Gm8623, mt-Atp8, Vamp2, Cd200r1,
Axdnd1, Atn1, Ccdc24, Gas6, Pisd-ps1, Pomc, Pax6, Pitx1, Cirbp, Zfas1, Chgb, Gm3470, Ap4m1, Lgals12, Gramd2a, Cd200r2, Efcab15, Ttc41, H3c2, C2cd4c, Nphs1, Gm13736, Pcyox1l, Repin1

Down-regulated or lower (248):
Sec23ip, Plppr4, Vcam1, Slmap, Ttll7, Arsk, Col6a6, C5ar1, Rpl10-ps1, Havcr2, Gpr149, Snx10, Irgm1, Rps6-ps1, Rb1cc1, Tmem106b, Dbt, Map4k5, Adamdec1, Sco2, Togaram1, Itga8, Terf2ip, Garem1, Kansl2-ps,
Sowaha, Rnf225, Klkb1, Gpr84, Osbpl11, Ppp2r3a, Slc13a3, Adra2b, Tgfbi, Gm7299, Stx11, Spic, Gimap4, Pdgfra, Lims2, Rgl1, Sacs, Mmp9, Adgre4, Cpeb2, Nrxn1, Atp8b3, Acnat2, Gm10135, Clmp,
Atp2b1, P2ry10b, Gm5859, Gm6430, Prkar2b, Antxr2, Myh11, Fpr1, Csf2rb, Gm10163, Edil3, Thbd, Lrmda, ADSS, Slc7a3, Serpina3f, RP23-108H19.3, Arhgap20, Gm14322, Grm8, RP23-325D10.3, Itga1, Plcb1, Cbs, Ccdc60,
Mgl2, Stum, Gypa, Pramel12, Mcemp1, Cxcl10, Adamts18, Il2rg, Igtp, Sgcd, Gm10476, Ascc3, Errfi1, Mtmr10, Stfa2, Gm9522, Rpl18-ps2, Nckap5, Fat4, Coq10b, Bmp8b, Suco, Usp9x, Smad9, Slc24a3,
Gm13301, Xkr4, Gm5652, Lrp2, Tlr4, Tnfaip2, Gm13147, Bmpr2, Rims1, Ccn2, Grem1, Cd86, Cars1, Rsad2, Siglece, Rnf13, Clec4n, Oit3, Pla1a, Csf1, Pdia4, Met, Cybb, Fgf15, Wwc2,
Fermt2, Pcdh17, Cxcl16, Gpr65, Cped1, Mat1a, Gm28438, Chst15, Tmem255a, Tmem254, Hspa2, Gm10705, Cp, Mmp13, Enpep, Cd48, Entpd4, Gm6741, Kdr, Cap2, Rgs16, Gm9027, Lamb1, Abcb4, Kbtbd7,
Hexim1, Smarca1, Slamf8, Hsd3b1, Gm10600, Akap6, Socs2, Siglec1, Tmem252, Matcap2, Calcb, Aldh8a1, Ankrd50, Zfp110, Cd200, Ccl12, Itpripl2, Lats2, L1cam, Zdbf2, Cpvl, Lilrb4a, Fpr2, Abcb6, Sgcg,
Atp2b4, Synpo2, Syt17, Pygl, mt-Nd2, Ms4a7, Klf1, Ikzf5, Serinc1, Gm16867, Lipc, Clec4a1, Adgre1, Fibin, Ncf4, Stox2, Dnase1l3, Hspa5, Hspa1b, Cphx1, Ifit3b, Gm5526, Ighm, Gdnf, Efnb2,
Gm43802, Cald1, Skap1, Nkx1-2, Ccn1, Ccdc85a, mt-Nd4l, Trpa1, Nnt, Gm10689, Gm9531, Clec1a, Gm12696, A930011G23Rik, Hspa8, Mfap1a, Gm6863, Zhx1, Gpt2, Rpl10-ps3, Filip1, Bcl2a1a, Golph3, Mex3c, Zxdb,
Zfp786, Vwc2l, C3ar1, Gm5931, Zfp518a, Sema3e, Ctr9, Hhip, Gm3362, Esco1, Tmem185b, Lpp, Alpl, Washc5, Eva1c, Tslp, Lilra5, Serpina6, Nol8, Frmpd4, Acmsd, Marco, Sardh
